BRD-K35638681_-666_MCF7_6.0_h_10.0_um
Homo sapiens, Harmonizome dataset LINCS L1000 CMAP Signatures of Differentially Expressed Genes for Small Molecules

Set type: small molecule perturbation
Association: gene-small molecule associations by differential expression of gene following small molecule perturbation
Measurement: gene expression by L1000 assay

Increased expression (97):
- THBS2 (thrombospondin 2)
- FOXO4 (forkhead box O4)
- MTMR11 (myotubularin related protein 11)
- LGALS1 (galectin 1)
- SFRP4 (secreted frizzled related protein 4)
- AKR1C3 (aldo-keto reductase family 1 member C3)
- H2AC6 (H2A clustered histone 6)
- SERPINA3 (serpin family A member 3)
- TSC22D3 (TSC22 domain family member 3)
- NFKBIA (NFKB inhibitor alpha)
- HSP90B1 (heat shock protein 90 beta family member 1)
- ASS1 (argininosuccinate synthase 1)
- TXNIP (thioredoxin interacting protein)
- TPD52 (tumor protein D52)
- MAN1A1 (mannosidase alpha class 1A member 1)
- IGF1R (insulin like growth factor 1 receptor)
- TBC1D9 (TBC1 domain family member 9)
- SYT1 (synaptotagmin 1)
- TIPARP (TCDD inducible poly(ADP-ribose) polymerase)
- DDR1 (discoidin domain receptor tyrosine kinase 1)
- RNASE4 (ribonuclease A family member 4)
- KRT19 (keratin 19)
- CLC (Charcot-Leyden crystal galectin)
- ENPP1 (ectonucleotide pyrophosphatase/phosphodiesterase 1)
- SERPINA5 (serpin family A member 5)
- RAP1GAP (RAP1 GTPase activating protein)
- SLC2A10 (solute carrier family 2 member 10)
- 1060P11.3
- VTCN1 (V-set domain containing T cell activation inhibitor 1)
- PAN2 (poly(A) specific ribonuclease subunit PAN2)
- FKBP14 (FKBP prolyl isomerase 14)
- AZGP1 (alpha-2-glycoprotein 1, zinc-binding)
- SLC38A2 (solute carrier family 38 member 2)
- ERBB2 (erb-b2 receptor tyrosine kinase 2)
- TMEM45A (transmembrane protein 45A)
- MBNL2 (muscleblind like splicing regulator 2)
- BEX1 (brain expressed X-linked 1)
- HMOX1 (heme oxygenase 1)
- FN1 (fibronectin 1)
- CCN2 (cellular communication network factor 2)
- MINDY1 (MINDY lysine 48 deubiquitinase 1)
- TM4SF1 (transmembrane 4 L six family member 1)
- PLAC8 (placenta associated 8)
- LXN (latexin)
- AGR2 (anterior gradient 2, protein disulphide isomerase family member)
- CRABP2 (cellular retinoic acid binding protein 2)
- DDIT4 (DNA damage inducible transcript 4)
- TFF3 (trefoil factor 3)
- ANXA6 (annexin A6)
- DEPP1 (DEPP autophagy regulator 1)
- PERP (p53 apoptosis effector related to PMP22)
- MDFIC (MyoD family inhibitor domain containing)
- PNRC1 (proline rich nuclear receptor coactivator 1)
- FAM13A (family with sequence similarity 13 member A)
- CD24 (CD24 molecule)
- SFRP1 (secreted frizzled related protein 1)
- NUPR1 (nuclear protein 1, transcriptional regulator)
- IGFBP5 (insulin like growth factor binding protein 5)
- TRIM2 (tripartite motif containing 2)
- SCGB2A2 (secretoglobin family 2A member 2)
- MLPH (melanophilin)
- PTX3 (pentraxin 3)
- TNFAIP6 (TNF alpha induced protein 6)
- PDCD4 (programmed cell death 4)
- HOXB2 (homeobox B2)
- LOX (lysyl oxidase)
- GFPT1 (glutamine--fructose-6-phosphate transaminase 1)
- AREG (amphiregulin)
- DKK2 (dickkopf Wnt signaling pathway inhibitor 2)
- SCGB1D2 (secretoglobin family 1D member 2)
- ACKR3 (atypical chemokine receptor 3)
- PDE4B (phosphodiesterase 4B)
- H2BC5 (H2B clustered histone 5)
- SELENBP1 (selenium binding protein 1)
- SCNN1A (sodium channel epithelial 1 subunit alpha)
- MARCKSL1 (MARCKS like 1)
- GLRX (glutaredoxin)
- SAT1 (spermidine/spermine N1-acetyltransferase 1)
- CEACAM6 (CEA cell adhesion molecule 6)
- CCNG2 (cyclin G2)
- PBX1 (PBX homeobox 1)
- DAD1 (defender against cell death 1)
- NUCB2 (nucleobindin 2)
- DNAJC12 (DnaJ heat shock protein family (Hsp40) member C12)
- VCAN (versican)
- IER3 (immediate early response 3)
- ARHGAP32 (Rho GTPase activating protein 32)
- PRR15L (proline rich 15 like)
- MDK (midkine)
- S100P (S100 calcium binding protein P)
- LMO3 (LIM domain only 3)
- ASPH (aspartate beta-hydroxylase)
- H2BC12L (H2B clustered histone 12 like)
- TMT1A (thiol methyltransferase 1A)
- MGP (matrix Gla protein)
- PDIA3 (protein disulfide isomerase family A member 3)
- TAC1 (tachykinin precursor 1)

Decreased expression (39):
FABP5, GYG1, HBEGF, ZYX, EXOSC4, BLCAP, HSPH1, DNAJA1, SMCO4, ODC1, NOP16, SLC4A4, MTCL1, CEBPA, TMEM147, SLC27A2, MICALL1, CDC25A, CALM1, IGFBP7, DNAJB1, CA2, CD81, CTPS1, UBE2S,
ACLY, MREG, NIP7, PFKFB3, PDGFA, ARPC5L, RGS4, CXCL14, JMJD6, SLBP, MSH6, MXRA7, TUBB4B, CCND1
